# GSE181959 1 V 2 DEXTRAN MOUSE

Organism: Mus musculus
Source: Enrichr library RummaGEO DrugPerturbations 2025
Set type: genes differentially expressed after treatment with a drug or compound
Resource: https://rummageo.com/

Up-regulated or higher (1254):
Grp, Aatk, Abca5, Abcc5, Dcc, Abcc8, Abcc9, Abi2, Ablim2, Ache, Ackr4, Acox2, Acsl6, Actl6b, Actr3b, Adam11, Adam22, Adamts5, Adamts1, Adamts9, Adamtsl5, Adcy4, Adcyap1r1, Add2, Adgra1, Adgrb2,
Adgrb3, Adgrd1, Adgrg6, Adgrl1, Adora1, Agap2, Agbl4, Aggf1, Agtpbp1, Ahi1, Ajap1, Ajm1, Ak1, Akap12, Akap3, Aldh1a3, Alk, Alkal2, Amigo2, Amph, Anapc2, Angptl1, Ank2, Ankrd34a, Ankrd45,
Ankrd6, Anks1, Anks1b, Anks6, Antxr1, Ap1m1, Ap1s2, Ap3b2, Ap3m2, Apba1, Apba2, Hap1, Apold1, Arap3, Arhgap23, Arhgap44, Arhgap6, Arhgef18, Arhgef40, Arl8a, Armcx1, Armcx4, Art4, Artn, Arvcf,
Asap3, Asb1, Asic2, Asic4, Asphd1, Asphd2, Ass1, Astn1, Atcay, Ate1, Atf5, Atg9b, Atl1, Atp11a, Atp1b2, Atp2a2, Atp2b2, Atp6v1g2, Atp8b3, Atp9b, Azin2, B3galnt1, B3galt1, B3gat2, B4galt2,
Bbs1, Bean1, Bend6, Bex2, Bik, Bmerb1, Bmp1, Bmp3, Brd3os, Brinp1, Brinp3, Brsk1, Brsk2, C1ql1, C8b, Ca11, Cacna1a, Cacna1b, Cacna1c, Cacna1d, Cacna1e, Cacna1g, Cacna1h, Cacna2d1, Cacnb1,
Cacnb2, Cacnb3, Cacnb4, Cacng7, Cadm1, Cadm3, Cadm4, Cadps, Calb1, Calb2, Caln1, Camk2a, Camk2g, Camk2n2, Camta1, Carmil2, Carmil3, Caskin1, Catsper3, Cbarp, Cbln2, Ccbe1, Ccdc136, Ccdc184, Ccdc8,
Ccdc83, Ccdc85a, Ccdc92, Ccdc92b, Ccdc9b, Cckbr, Ccl27a, Ccnl1, Ccp110, Cd200, Cdc42bpa, Cdh12, Cdh19, Cdh2, Cdk5r1, Cdk5r2, Cdkl2, Cdkn1c, Cds2, Cebpb, Cebpd, Celf3, Celf4, Celf6, Celsr3,
Cend1, Cep120, Cep85l, Cers1, Cfap410, Cfap54, Cfap57, Cfap69, Chadl, Chd5, Chi3l1, Chl1, Chn1, Chodl, Chrd, Chrdl2, Chrm4, Chrna3, Chrnb2, Chrnb4, Chst15, Chst8, Cimap1d, Clasp2, Clcn6,
Clcn7, Cldn11, Clec2l, Clgn, Clip3, Clip4, Clstn2, Clstn3, Clvs1, Cmtm5, Cnga3, Cngb1, Cnih2, Cnksr2, Cnrip1, Cntfr, Cntn1, Cntnap2, Col11a1, Col16a1, Col20a1, Col25a1, Col27a1, Col4a2, Col4a4,
Col5a3, Col9a2, Colec12, Colgalt2, Colq, Copz2, Coro2b, Cpeb1, Cplane1, Cplx1, Cpne4, Cpt1c, Crebbp, Crebrf, Creg2, Crhr1, Crispld2, Crmp1, Crtac1, Crtc2, Csf2, Csgalnact1, Csmd3, Cspg5, Cst6,
Cstpp1, Cthrc1, Ctnna2, Ctnnd2, Ctps1, Cuedc1, Cul7, Cul9, Cux2, Cxxc4, Cxxc5, Cygb, Cyp46a1, Cysrt1, Cyth3, D630045J12Rik, Daam2, Dact1, Dbn1, Dclk1, Ddhd2, Ddx25, Dennd6b, Depdc7, Dgkb,
Dhdh, Diras1, Disp2, Dixdc1, Dkk3, Dlg4, Dlgap1, Dlgap3, Dlgap4, Dlx2, Dlx3, Dmkn, Dmtn, Dmwd, Dmxl2, Dnaaf4, Dnah1, Dnai7, Dnajc6, Dner, Dnm1, Dnm3, Doc2b, Dock3, Dock6,
Dok6, Dpp6, Drp2, Dpysl4, Dpysl5, Drc4, Dscam, Dscaml1, Dtx3, Dusp1, Dusp26, Dync1i1, Dysf, Dzank1, Dzip1l, Ebf4, Edil3, Eef1a2, Efcab3, Efna5, Efr3b, Egfl7, Ehd3, Eid2, Eid2b,
Eif5a2, Elapor2, Elavl2, Elavl3, Elavl4, Elovl4, Emilin3, Eml5, Enah, Eng, Eno2, Enpep, Enpp1, Entpd2, Entpd3, Nbl1, Epdr1, Epha10, Epha5, Epn2, Erc2, Erich3, Etv1, Etv3l, Eya1,
Faim2, Fam110d, Fam131b, Fam163a, Fam169a, Fam171a2, Fam171b, Fam184a, Fam219a, Fam43a, Fam43b, Fam78b, Fbll1, Fbxl16, Fbxl2, Fbxo10, Fbxo16, Fbxo2, Fbxo44, Fbxo7, Fbxw7, Fgf13, Fgf14, Fgfr1, Fgl2,
Fhod3, Flot1, Flot2, Flywch1, Fmn2, Fndc10, Folh1, Foxd3, Foxf1, Frmpd1, Frmpd4, Frrs1l, Fst, Fstl5, Ftcd, Fxyd7, Rufy3, Fzd3, G6pc1, Gabarapl1, Gabbr1, Gabrb1, Gabrb3, Gabrg2, Gad1,
Galnt13, Galnt16, Galnt17, Galr1, Gap43, Garem2, Garnl3, Gbgt1, Gdap1, Gdap1l1, Gdi1, Gfap, Gfra1, Ggt5, Ggt7, Ggta1, Gjc3, Gjd3, Glis2, Glrb, Gnal, Gnao1, Gnaz, Gnb3, Gng13,
Gng3, Gng4, Gng8, Golga7b, Golm2, Gpc3, Gpm6b, Gpr137c, Gpr156, Gpr162, Gpr173, Gpr179, Gpr22, Gpr37l1, Gpr50, Gpr61, Gprasp1, Gprasp2, Gprin1, Gpsm1, Grb10, Gria1, Gria2, Gria3, Gria4,
Grid2, Grik2, Grik3, Grik4, Grik5, Grin1, Grk3, Grm4, Grm7, Grm8, Gsg1l, Ngb, H1f10, Habp4, Hand1, Hand2, Hcn1, Hdac7, Hdgfl3, Hdx, Hdc, Hey2, Hip1, Hlx, Hmcn2,
Hmgcll1, Hmgn3, Hmx2, Hoxa4, Hoxa5, Hoxb2, Hoxb3, Hoxb5, Hoxd3, Hpcal4, Hs3st2, Hs3st5, Hsf4, Hspa2, Hspb1, Hspb8, Htr2b, Htr3a, Htr3b, Ica1l, Ier3, Ier5l, Iffo1, Ifitm5, Ifrd1,
Ift81, Igf2, Igsf11, Il19, Il33, Il4, Il6, Impact, Ina, Inafm2, Inha, Inhbb, Inpp5f, Insyn2b, Ip6k1, Iqcj, Iqcn, Iqsec3, Islr, Ism1, Itga2b, Itga5, Itga7, Itgbl1, Itih3,
Ivl, Jag2, Jakmip2, Jakmip3, Jazf1, Jph3, Jph4, Kcna6, Kcnab1, Kcnb1, Kcnb2, Kcnc1, Kcnc2, Kcnd1, Kcnd2, Kcne4, Kcng4, Kcnh1, Kcnip1, Kcnip4, Kcnj12, Kcnj3, Kcnj8, Kcnk2, Kcnk9,
Kcnn3, Kcnq2, Kcnq3, Kcnq4, Kcnq5, Kcnt1, Kcnt2, Kctd15, Kctd18, Kctd8, KIAA0408, KIAA1614, Kif1a, Kif26b, Kif5a, Kif5c, Kifc2, Kit, Klc1, Klc2, Klf2, Klhdc8b, Klhl1, Klhl29, Kndc1,
Krabd3, Krt222, Ksr2, L3mbtl4, Lama5, Ldb2, Ldhb, Ldoc1, Lgi1, Lgi4, Lhfpl4, Lhfpl5, Lhx6, Limch1, Lingo2, Lmtk3, LOC728392, Lrfn2, Lrfn5, Lrp11, Lrp1b, Lrp3, Lrrc24, Lrrc4b, Lrrc4c,
Lrrn2, Lrrn3, Lrrtm1, Lrrtm2, Lrrtm3, Lrrtm4, Lrtm2, Lsamp, Ltbp3, Ltk, Ly6h, Lztr1, Fez1, Mab21l1, Mab21l2, Macroh2a2, Mafg, Magee1, Magi2, Mamstr, Man2a2, Maneal, Map1a, Map1b, Map2,
Map3k12, Map3k8, Map6, Map7d2, Map9, Mapk10, Mapk11, Mapk12, Mapk4, Mapk7, Mapk8, Mapk8ip1, Mapk8ip2, Mapk8ip3, Mapt, Mbd5, Mblac2, Mboat2, Mdfi, Mdga2, Med13l, Megf8, Meis1, Meis2, Meis3,
Mest, Metrn, Mfap2, Mgat5b, Mgp, Micu3, Minar2, Mindy4, Mllt11, Mmd2, Morn4, Mpdz, Pfn2, Mpp2, Mpped2, Mprip, Mras, Mrc2, Mroh5, Mroh7, Msi1, Mtcl1, Mtcl3, Mvb12b, Mxra8,
Myef2, Myh6, Myt1l, Nab2, Nalcn, Nalf1, Nalf2, Nap1l2, Nap1l3, Nap1l5, Napb, Nat8l, Nav1, Nav3, Nbea, Ncam1, Ncam2, Ncdn, Nckap5l, Ncs1, Ndn, Ndrg4, Ndst4, Necab1, Necab2,
Nedd4l, Nek7, Nell1, Neurl1a, Nfasc, Nfatc4, Nfil3, Ngfr, Nhs, Ninl, Nlgn2, Nlgn3, Nmnat2, Nnat, Nol3, Nos1, Npas4, Npr2, Nptx2, Nptxr, Npy2r, Nr2f1, Nrbp2, Nrg3, Nrip3,
Nrsn1, Nrsn2, Nrtn, Nrxn1, Nrxn2, Nrxn3, Nsg1, Nsg2, Ntm, Ntng1, Ntrk2, Ntrk3, Numbl, Nxf1, Nxph3, Nyap2, Obscn, Obsl1, Ocrl, Ogdhl, Ogfrl1, Olfm1, Olfm2, Olfml3, Omg,
Oprl1, Oscp1, Osmr, Otud7a, Otud7b, Oxct2a, Oxtr, P3h3, P4ha3, P4htm, Pacrg, Pak3, Panx2, Parp8, Parvb, Pcbp3, Pcbp4, Pcdh10, Pcdh15, Pcdha10, Pcdha6, Pcdhb15, Pced1b, Pclo, Pcnx1,
Pcnx4, Pcsk1, Pcsk1n, Pcsk2, Pcyt1b, Pde10a, Pde1c, Pde4c, Pde8a, Pdgfrb, Pdxp, Pdyn, Pdzd4, Pdzrn3, Peg10, Peli3, Penk, Pgbd5, Pgr, Phactr1, Phactr3, Phf1, Phf20l1, Phf21a, Phf24,
Phlda3, Phox2a, Phox2b, Phyhd1, Phyhip, Phyhipl, Pi15, Piezo2, Pirt, Pitpnc1, Pitx3, Pkmyt1, Pla1a, Pla2r1, Plag1, Plagl1, Plcz1, Pld2, Pld5, Plekhb1, Plekhg2, Plekhg4, Plekhm3, Plekhs1, Plin4,
Plod2, Plp1, Plppr2, Plppr4, Plppr5, Plscr3, Plxnb1, Plxnb3, Pnisr, Pnma8b, Pnma8c, Pnrc1, Podxl2, Porcn, Pou3f3, Pou4f1, Pou6f1, Ppfia2, Ppfibp1, Ppm1l, Ppp1r12c, Ppp1r15a, Ppp2r2b, Ppp2r2c, Ppp2r3a,
Ppp2r5b, Ppp4r4, Ppp6r2, Prepl, Prickle1, Prkar1b, Prkce, Prkcq, Pkd1, Pkd2, Prlh, Prokr1, Prox1, Prpf40b, Prph, Prrt1, Prrt2, Prss22, Prtn3, Prune2, Psd2, Ptbp2, Ptgir, Pth1r, Ptpdc1,
Ptpn20, Ptprn, Ptprs, Ptx3, Qrich2, Rab2b, Rab34, Rab36, Rab3a, Rab3c, Rab6b, Rabep1, Ralgps1, Ralyl, Rasgef1a, Rasgef1c, Rasgrf2, Rasgrp4, Rasip1, Rasl10b, Rassf8, Rbfox1, Rbfox3, Rbm11, Rbms1,
Rbms3, Rbmxl2, Rbp1, Rbpms, Reck, Reep1, Reep2, Resp18, Ret, Rgl3, Rgma, Rgs11, Rgs7, Rhbdl3, Rhobtb3, Rhoj, Rhpn1, Rilpl1, Rimkla, Rims3, Ripor1, Rit2, Rnd2, Rnf112, Rnf169,
Rnf207, Rnf215, Rnf217, Rora, Rpl3l, Rprm, Rsph9, Rtl5, Rtl9, Rtn1, Rufy2, Rxfp3, Ryr2, Ryr3, S100a5, S100pbp, S1pr3, Samd14, Sarm1, Sbk3, Scg2, Scg3, Scg5, Scgb3a1, Scn11a,
Scn2a, Scn3a, Scn3b, Scn5a, Scn7a, Scn8a, Scn9a, Scoc, Scrg1, Scrt1, Sdk2, Sec31b, Selp, Sema4c, Sema4f, Sema6c, Sema7a, Septin3, Serpine2, Serpini1, Sez6, Sez6l, Sez6l2, Sfxn4, Sgcb,
Sgip1, Sh2d3c, Shank1, Shank3, Shc2, Shc4, Shroom1, Sik1, Simc1, Siral2, Slc10a4, Slc12a4, Slc16a2, Slc18a1, Slc18a2, Slc18a3, Slc1a7, Slc20a2, Slc22a17, Slc24a2, Slc25a27, Slc26a11, Slc26a4, Slc26a6, Slc29a4,
Slc2a3, Slc35d3, Slc35g2, Slc36a4, Slc38a4, Slc39a13, Slc39a6, Slc45a1, Slc4a3, Slc4a8, Slc5a5, Slc5a7, Slc6a15, Slc7a14, Slc7a3, Slc8a2, Slco4c1, Slit2, Slitrk1, Slitrk5, Smarca1, Smarcd3, Smoc1, Smtnl2, Snap25,
Snap47, Snap91, Sncg, Snph, Snrnp70, Snx32, Sobp, Sorcs1, Sox10, Sox2, Spaca6, Spata19, Spata6, Speg, Sphkap, Spire1, Spmip6, Spns2, Spock1, Spock2, Spock3, Spred3, Sprn, Spry1, Sptbn4,
Srarp, Srcin1, Srgap3, Srpk2, Srrm3, Srrm4, Srsf12, Ss18l1, St18, St6gal2, St6galnac5, St8sia3, Stk32a, Stk32c, Stmn2, Stmn3, Stmn4, Stx16, Stx1a, Stx1b, Stxbp1, Stxbp5, Sult4a1, Susd4, Sv2a,
Sv2c, Svop, Syde1, Syn1, Syngap1, Syngr1, Syngr3, Synpr, Syp, Syt1, Syt11, Syt14, Syt16, Syt17, Syt2, Syt4, Syt5, Syt6, Syt9, Tac1, Tafa1, Tafa2, Tafa5, Tagln3, Tanc1,
Tanc2, Tbcel, Tbkbp1, Tbx6, Tcaf1, Tcea2, Tceal5, Tdrd6, Tdrp, Tead1, Tead3, Tectb, Tex35, Tfr2, Tgfb1i1, Thbs1, Thbs3, Them6, Thsd7b, Tlcd3b, Tle2, Tle6, Tlk2, Tlx2, Tmeff2,
Tmem130, Tmem132b, Tmem145, Tmem150a, Tmem150c, Tmem158, Tmem169, Tmem179, Tmem184c, Tmem196, Tmem198, Tmem200a, Tmem202, Tmem240, Tmem255a, Tmem35a, Tmem38b, Tmem59l, Tmem63c, Tmem86b, Tmem8b, Tmie, Tmod1, Tmod2, Tmprss15,
Tmprss5, Tmx4, Tnc, Tnnc1, Tnni3, Tnnt3, Tom1l2, Tox2, Tpbgl, Tpd52l1, Trib2, Trim3, Trim9, Trio, Trip6, Tro, Trpc1, Trpc3, Trpc4, Tsga13, Tshz2, Tspoap1, Tspyl2, Tspyl4, Ttbk2,
Ttc12, Ttc7b, Ttc9, Ttc9b, Ttyh1, Tuba1a, Tuba8, Tubb3, Tubb4a, Tulp3, Twist1, Ube2o, Uchl1, Ucp1, Uggt2, Ulk1, Unc13a, Unc13c, Unc5d, Unc79, Unc80, Ushbp1, Usp11, Usp13, Usp29,
Usp35, Vamp1, Vamp2, Vat1l, Vegfa, Vezt, Vipr2, Vps37d, Vsnl1, Vstm2b, Vstm2l, Vwa3a, Vwa5b1, Vwa7, Wasf1, Wasf3, Wbp1l, Wdr35, Wdr47, Wfs1, Wnt11, Wnt9a, Zc2hc1c, Zc4h2, Zcchc12,
Zcchc18, Zcchc24, Zdhhc1, Zdhhc22, Zeb1, Zer1, Zfand2a, Zfhx4, Zfp202, Zfp28, Zfp346, Zfp354c, Zfp423, Zfp46, Zfp532, Zfp641, Zfp804a, Zfr2, Zfta, Zkscan2, Zmynd11, ZNF205, ZNF25, Znrf1, Zscan18,
Zscan26, Zswim8, Zwint

Down-regulated or lower (1202):
A1cf, Aacs, Aadac, Abat, Abcb7, Abce1, Abhd14b, Acad9, Acat1, Acer1, Ccr10, Aco1, Aco2, Acot7, Acp3, Acsl3, Acsl5, Acsm3, Acss2, Actl6a, Adam15, Adamts15, Adck2, ADH1C, Adipor2,
Afg3l2, Aga, Agpat1, Agpat5, Agtrap, Ahcy, Ahcyl1, Aif1, Aifm1, Aimp2, Ak3, Akap1, Akr1b1, Aldh1b1, Aldh1l1, Aldh2, Alg8, Alyref, Ammecr1, Ankrd22, Ankrd34c, Anln, Anp32b, Anpep, Anxa11,
Ap1b1, Ap2b1, Ap3b1, Apeh, Apex1, Api5, Arfgef1, Arhgap11a, Arhgap18, Arhgap5, Arhgef38, As3mt, Asdurf, Ash2l, Atad2, Atg101, Atg5, Atic, Atl2, Atoh1, Atp5f1a, Atp5f1b, Atp5pb, Atp6ap2, Atp8a2,
Atpaf2, Rad54l, Aurka, Aurkb, Axin2, B3galt6, B3gnt5, B3gnt7, Babam1, Bard1, Barx2, Bcl11b, Bcl2l13, Bdh1, Best2, Bet1, Bfsp1, Birc5, Bloc1s6, Bmp5, Bpnt1, Bri3bp, Btaf1, Btbd1, Bub1,
Bub1b, Bub3, C1qa, C1qbp, C1qc, C1qtnf3, C2cd4a, Cabcoco1, Cachd1, Cacna1s, Cacybp, Calhm6, Calr, Camk1d, Capsl, Casd1, Casp14, Cbfb, Cbll1, Cbr3, Ccar2, Ccdc32, Ccdc34, Ccdc43, Ccdc71,
Ccl28, Ccna2, Ccnb1, Ccnb2, Ccnjl, Cct2, Cct3, Cct4, Cct5, Cct6a, Cd320, Cdc123, Cdc20, Cdc25b, Cdc25c, Cdc26, Cdc37, Cdc42se2, Cdc45, Cdc50b, Cdc6, Cdca2, Cdca3, Cdca4, Cdca5,
Cdca7, Cdca7l, Cdk1, Cela1, Cenpa, Cenpf, Cenph, Cenpk, Cenpl, Cenpm, Cenps, Cenpw, Cep20, Cep55, Cep83, Cerkl, Cfb, Chaf1a, Chchd1, Chchd3, Chdh, Chek1, Chid1, Chml, Chtf18,
Cip2a, Cisd2, Ckap2l, Ckap4, CKMT1B, Cks2, Cldn14, Cldn15, Cldn2, Clec14a, Clic6, Cln6, Clns1a, Clptm1, Clptm1l, Clpx, Clspn, Cma1, Cnpy2, Cntrob, Coa5, Coasy, Cog5, Cog6, Commd10,
Cop1, Copb1, Copb2, Cops3, Cops4, Cops6, Cops7a, Copz1, Coq9, Cotl1, Cox10, Cox7a1, Cox7a2l, Coxfa4, Cpm, Cpn2, Cpped1, Cpsf2, Creld2, Crip1, Crnkl1, Csrp2, Cstf2, Cth, Ctse,
Ctsh, Cxcl9, Cyb561d2, Cyb5b, Cyc1, Cyp39a1, Cyp51, Dad1, Dapk2, Dars2, Dazl, Dbf4, Dcaf13, Dcbld1, Dck, Dclre1b, Dcps, Dctpp1, Ddc, Ddias, Ddost, Ddx11, Ddx39a, Dennd4c, Denr,
Depdc1a, Depdc1b, Deptor, Derl1, Dffa, Dglucy, Dhcr7, Dhfr, Dhrs7, Dlat, Dlgap5, Dna2, Dnaaf10, Dnaaf2, Dnah8, Dnaja2, Dnaja3, Dnajb13, Dnajc22, Dnajc5b, Dnajc9, Dnpep, Dnttip2, Dph2, Dpp3,
Dpy30, Dr1, Dram2, Dthd1, Dtl, Dtx3l, Dtymk, Dusp19, Dut, Dym, Dynlt5, E2f3, E2f8, Ears2, Ebp, Echdc1, Echs1, Edc3, Eed, Eef1a1, Eef1b2, Eef1g, Eef2, Efcab14, Efl1,
Ehf, Eif2b4, Eif2b5, Eif2s1, EIF2S3, Eif3b, Eif3d, Eif3i, Eif3l, Eif3m, Eif4a1, Eif4a3, Eif4ebp2, Eif4h, Eif5a, Eif5b, Ell3, Elovl7, Emc6, Eno3, Enox2, Eppk1, Epsti1, Erap1, Erg28,
Erlin1, Erp44, Esrrg, Etfdh, Etv4, Exo5, Exog, Exosc3, Exosc6, Eya3, Ezh2, Fadd, Fads2, Fam107b, Fam110a, Fam114a1, Fam120a, Fam185a, Fam241b, Far1, Fars2, Farsb, Fbh1, Fbl, Fbxl14,
Fbxo5, Fdps, Fen1, Fgfbp1, fh, Fignl1, Fkbp4, Fmc1, Fosb, Foxa2, Foxa3, Foxl1, Foxn2, Frat1, Frat2, Frrs1, Ftsj1, Fut4, Fut8, Fxn, Fxyd4, G3bp1, G6pdx, Galk2, Galm,
Galnt4, Galnt7, Ganab, Gar1, Gatad1, Gatb, Gatm, Gca, Gcat, Gdi2, Gemin4, Get3, Gfer, Gfm1, Gfm2, Gfpt1, Gfus, Ggt6, Gipc1, Gjb1, Gjb2, Gjb3, Gjb5, Glb1, Glod4,
Gmcl1, Gmfb, Gmppb, Golph3l, Gpaa1, Gpatch4, Gpbp1, Gpd1l, Gphr, Gprc5d, Gramd4, Grhl3, Grk6, Grpel1, Gtf2h3, Gtf2h4, Gtf3a, Gtse1, Guca1a, Gsr, H2ax, H3-3A, H3c1, H6pd, Hadh,
Hars1, Haspin, Hat1, Haus8, Hdgf, Hebp2, Hells, Hes6, Hexa, Hexb, Hhip, Hif1an, HLA-DMA, Hmbs, Hmga1, Hmgb2, Hmgn5, Hmmr, Hnrnpa0, Hnrnpa2b1, Hnrnpab, Hnrnpc, Hnrnpf, Hnrnpk, Hnrnpm,
Hnrnpul2, Hook1, Hopx, Hoxb13, Hpdl, Hps6, Hpse, Hsp90ab1, Hsp90b1, Hspa14, Hspa8, Hspa9, Hspbp1, Hspd1, Hspe1, Hunk, Iba57, Ibtk, Idh1, Idh3a, Idh3g, Ifi30, Igfn1, Ihh, Ikbkg,
Ilf2, Immt, Imp4, Impa2, Incenp, Insl5, Ints11, Ints5, Ints9, Ipp, Ippk, Irag2, Ireb2, Irf6, Irf8, Isca1, Itch, Itga11, Itga6, Itgae, Itih5, Itln1, Itpa, Jagn1, Jakmip1,
Jarid2, Jchain, Josd1, Jpt2, Kars1, Kcne3, Kcnk5, Kcnn4, Kdelr1, Keap1, Khdrbs1, Kif11, Kif15, Kif18a, Kif18b, Kif22, Kif2c, Klb, Klf5, Kmt5a, Knstrn, Kntc1, Kpna2, Kpnb1, Krtcap2,
Kti12, Kyat1, L2hgdh, Lag3, Lamtor2, Lap3, Larp1b, Larp4, Larp7, Lbr, Lclat1, Lcmt2, Dld, Letm1, Lgals2, Lgr4, Lig1, Lman2, Lmna, Lmnb1, Lmod3, LOC728743, Lonrf3, Lpcat2, Lrrc17,
Lrrc19, Lrrc47, Lsr, Lst1, Ly6e, Lzts3, M6pr, Macc1, Mad2l1, Maea, Magt1, Man1b1, Maoa, Map2k6, Map3k4, Gck, Mapkapk3, Mblac1, Mcat, Mccc1, Mcm2, Mcm3, Mcm4, Mcm6, Mcmbp,
Mdh1, Mdh2, Meak7, Mecr, Med18, Melk, Metap1, Mettl13, Mgam, Micos13, Mid1ip1, Minpp1, Mipep, Mis18a, Mis18bp1, Mki67, Mkks, Mlec, Mms22l, Mocs3, Mogs, Mplkip, Mpv17l2, Mpzl1, Mpzl2,
Mrm2, Mrpl12, Mrpl15, Mrpl16, Mrpl19, Mrpl21, Mrpl22, Mrpl36, Mrpl39, Mrpl40, Mrpl44, Mrpl45, Mrpl46, Mrpl49, Mrpl50, Mrpl9, Mrps14, Mrps16, Mrps2, Mrps22, Mrps23, Mrps24, Mrps30, Mrps31, Mrps34,
Mrto4, Mta2, Mtch1, Mtdh, Mtfp1, Mtmr4, Mtx2, Mvk, Myb, Mybl2, Mydgf, Myl6b, Mzb1, Naa10, Nanp, Nans, Nars1, Nars2, Nasp, Ncaph, Ncaph2, Ncbp1, Nccrp1, Ncf2, Ndc1,
Ndc80, Ndrg3, Ndufa9, Ndufb5, Ndufs1, Ndufs8, Ndufv1, Nectin3, Nelfa, Neurod2, Neurog3, Nfatc3, Nfs1, Nfu1, Nfyc, Nhp2, Nif3l1, Nifk, Ninj2, Nipsnap2, Nmd3, Nme3, Myc, Nol7, Nono,
Nop58, Nox1, Npc2, Npm3, Nqo2, Nr2f6, Nr3c2, Nrarp, Nrm, Nsdhl, Nsl1, Nt5c, Nubp1, Nubp2, Nucks1, Nudcd2, Nudt16l1, Nudt19, Nudt21, Nudt5, Nup37, Nusap1, Nxpe2, Nxpe4, Nxt1,
Ocln, Ogfod3, Ola1, Oosp1, Opa1, Orc6, Ormdl2, Osbpl2, Otc, Ovca2, Ovol2, Oxgr1, Oxnad1, P2ry6, P4hb, Pabir2, Pabpc1, Pabpc4, Pafah2, Pak1ip1, Pank1, Pank3, Papss1, Parp11, Parp9,
Pawr, Pbdc1, Pbk, pc, Pcbd2, Pcbp1, Pcca, Pccb, Pclaf, Pcna, Pctp, Pdap1, Pde7a, Pdha1, Pdia3, Pdia4, Pdia6, Pdilt, Pdp2, Pdxdc1, Pdzd7, Pdzk1, Pebp1, Peli1, Pepd,
Pex7, Pigf, Pggt1b, Pgm3, Phb1, Phb2, Phgdh, Pigg, Pigq, Pigs, Pigx, Pik3c3, Pimreg, Pip5k1b, Pkd2l1, Pkp1, Pla2g2f, Pla2g3, Plaat3, Plbd1, Plch1, Plin3, Plk4, Plp2, Plrg1,
Pmpca, Pmpcb, Pmvk, Pnp, Pnpla1, Poc1a, Poc1b, Poldip3, Polq, Rpa2, Polr1c, Polr2d, Polr3k, Pon3, Ppa1, Ppia, Ppib, Ppil1, Ppm1g, Ppp1ca, Ppp2cb, Ppp4r2, Prc1, Prcc, Prcp,
Prdm14, Prdx1, Prdx3, Prdx4, Prelid2, Prim1, Prkar2a, Prkch, Prkcsh, Prm1, Procr, Prpf38a, Prpf40a, Prr11, Psma1, Psma5, Psma7, Psmb2, Psmb4, Psmb7, Psmb8, Psmb9, Psmc2, Psmc3, Psmd14,
Psmd3, Psmd8, Psme3, Psme4, Psmg1, Psmg4, Ptbp1, Ptcd2, Ptch1, Ptges2, Ptgr1, Ptma, Ptprk, Pura, Pus1, Pycr3, Rab1a, Rab38, Rab3d, Racgap1, Rack1, Rad21, Rad23a, Rad51d, Rad54b,
Ranbp1, Rangap1, Rangrf, Rars2, Rasef, Rb1, Rbbp7, Rbm12, Rbm14, Rbm17, Rbm44, Rcc1, Rdh11, Reg4, Retreg3, Retsat, Rfc3, Rfc4, Rfwd3, Rhbg, Rhou, Rims4, Riox2, Ripk4, Rnaseh2c,
Rnf115, Rnf213, Rnpep, Rpa3, Rpe, Rpf1, Rpia, Rpl3, Rpl32, Rpl36al, Rpl4, Rpl41, Rpl7l1, Rpl8, Rpl9, Rplp0, Rplp2, Rpn1, Rpn2, Rprd1b, Rps15a, Rps19, Rps21, Rps26, Rps27a,
Rps3, Rps3a1, Rps4x, Rps9, Rrm1, Rrm2, Rrp7a, Rtcb, Ruvbl2, S100a16, Sae1, Samd13, Samhd1, Samm50, Sarnp, Sass6, Scamp1, Scfd1, Scfd2, Scin, Scml4, Scpep1, Sdha, Sdhd, Sdr42e1,
Sec11a, Sec11c, Sec13, Sec61a1, Selenoh, Selenos, Sephs2, Serbp1, SERF1B, Serpina9, Set, Aig1, Sf3a3, Sf3b2, Sfpq, Sgms2, Sgo1, Sh2d4a, Sh3bp5l, Shisa2, Shld3, Shtn1, Sinhcaf, Ska1, Ska3,
Skic8, Slamf7, Slamf8, Slbp, Slc15a4, Slc25a11, Slc25a15, Slc25a35, Slc30a5, Slc31a1, Slc33a1, Slc34a2, Slc35a2, Slc35a3, Slc35a4, Slc35b2, Slc37a2, Slc39a5, Slc39a7, Slc44a1, Slc44a3, Slc4a1ap, Slc5a1, Slc6a4, Slc71a2,
Slc8b1, Slpi, Slu7, Smarca5, Smarcb1, Smarcd2, Smc2, Smpd3, Snd1, Snip1, Snrnp25, Snrnp40, Snrpa1, Snrpb, Snrpf, Snrpg, Snu13, Snw1, Snx14, Snx25, Snx4, Snx5, Snx9, Socs4, Sowahc,
Sox21, Sox9, Sp3, Spag5, Spc24, Spcs2, Spdl1, Spef1, Spg7, Spryd4, Srp68, Srpk1, Srpx2, Srsf1, Srsf2, Srsf3, Ssbp3, Ssna1, Ssr1, Ssr2, Ssu72, St13, St3gal6, St6gal1, Stard3,
Stard4, Stard7, Stat1, Steap1, Steap3, Stim1, Stip1, Stk17b, Stk39, Stmn1, Stoml2, Strap, Strbp, Stt3a, Stt3b, Suclg1, Swap70, Sycn, Sypl1, Sytl1, Taco1, Taf11, Taf7, Tap1, Tapbpl,
Tardbp, Tars1, Tbc1d13, Tbc1d32, Tbrg1, Tcf19, Tcp1, Tdg, Tdp1, Ten1, Tes, Tex30, Tfam, Tfdp1, Tfg, Tfip11, Tgfbrap1, Tgm3, Thap4, Thoc3, Timcc, Timm17b, Timm22, Timm50, Timm8a1,
Timmdc1, Tinag, Tkt, Tktl1, Tlcd3a, Tlcd4, Tle4, Tm2d2, Tm2d3, Tm7sf2, Tm9sf4, Tmco4, Tmed2, Tmed6, Tmed7, Tmed9, Tmem126a, Tmem135, Tmem147, Tmem165, Tmem167, Tmem182, Tmem192, Tmem208, Tmem254,
Tmem63a, Tmem70, Tmem97, Tmod3, Tmpo, Tmtc4, Tmub1, Tnfrsf17, Tnfsf10, Tnfsf13, Tnni1, Tomm40, Top1, Top2a, Tpp2, Tppp, Tpx2, Traf4, Traip, Trappc13, Trim2, Trmt112, Trmt5, Trp53i11, Trpm6,
Tsen34, Tsfm, Tspan13, Ttk, Ttc38, Ttc9c, Tubg1, Tubgcp4, Tufm, Tusc1, Tvp23b, Twf2, Txndc12, Txndc5, Txnl1, Tyms, Uba1, Uba2, Uba3, Ubac2, Ube2c, Ube2k, Ube2t, Ubqln4, Ubxn10, Uchl3,
Ucp2, Ufsp2, Uhrf1, Uhrf2, Unc119, Unc50, Unc93b1, Ung, Uqcc6, Uqcrc1, Uqcrc2, Usf3, Usp39, Usp4, Utp11, Utp20, Vcp, Vdac1, Vdr, Vps36, Vtcn1, Vwa2, Wapl, Wbp11, Wbp2nl,
Wdr45b, Wdr55, Wls, Wnt4, Wrn, Wtap, Xbp1, Xpnpep1, Rad51, Xtbd1, Yars1, Yif1a, Yipf1, Yipf6, Yme1l1, Ythdf2, Zbtb2, Zdhhc6, Zfp518a, Zfp553, Zfp768, Zfp800, Zkscan1, ZNF213, ZNF280B,
ZNF282

Study: GSE181959
